NOBOX
Homo sapiens, Harmonizome dataset CM4AI KOLF21J CRISPRi Gene Perturbation Atlas

NOBOX oogenesis homeobox. This homeobox gene encodes a transcription factor that is thought to play a role in oogenesis. In mice, it is essential for folliculogenesis and regulation of oocyte-specific genes. Defects in this gene result in premature ovarian failure type 5.[provided by RefSeq, May 2011] (NCBI Entrez Gene Database, 135935)

Set type: gene perturbation
Association: gene-gene perturbation associations by differential expression of gene A following perturbation of gene B
Measurement: gene expression by RNA-seq

Increased expression (199):
TBX20 TBX15 SLC25A41 CXorf65 SH2D7 KCNJ5 PAX3 SLC22A13 PLCH2 CELA3B TMEM176B NANOS3 MEP1A TAS2R5 PDILT COL19A1 TMEM212 DNAJC5G SLC46A2 IGFL2 FOLR3 KCNRG MPO SLC39A12 PTGS2
MRC1 VCX CPLX1 ABCA4 NWD1 ATOH1 MMP20 WNT8B BIRC7 SFTPC PTGER4 MOGAT3 SLC28A3 FABP12 S100A9 TMEM121 SPAG8 INO80D CSNK2A2IP GPR35 MYH8 FIMP1 CSGALNACT1 LMNTD2 PIRT
ASB4 DOK2 GBP3 H2BC1 FYB1 SPEGNB DPEP2NB LRRC8C-DT CFAP97D2 SRARP CD8B2 MEIOSIN CABCOCO1 GCSAM HTR3C TLR4 SCRT2 SIM2 CYP3A4 MSX2 CATSPER3 LOC124906892 THPO MIP TBX3
C1QL2 SYT15 CNTN6 DLK2 GDF9 PLEK2 FGFBP1 TIMD4 S100B DAO FAM9C MAGEA2B DMTN RNASE11 GOLGA6B OR13A1 C11orf16 ACKR1 NUTM2B NUTM2A APOC2 CLCA4 APOL6 APOC4 DHRS7C
NANOGNB LRRC4C TFAP2B PCDHGB2 LRRC46 KCNK7 ZNF132 IGFBP1 ERICH3 OR6C75 ZMYND15 KCNA6 TSPAN32 MAMLD1 DRD2 ZBED6 NLRP9 ASCL5 ADGRD1 AMPD1 BCL2L15 RGS4 SLC25A31 OPALIN LHX1
CLEC18B PMCH KRTAP5-7 GPR61 CLDN34 GRAPL DMRTC2 PCDHGA4 ISLR MSLN THEM5 ZNF80 FBXO40 PPP1R3G GSTA2 CRHBP TRAF3IP3 LRRC26 NIPA2 MID1IP1 IGSF10 CCDC50 PDLIM5 CREG1 UBAP1
NOL9 NFATC1 PPP2R1A LARP6 ACSS3 DNAH9 TAFAZZIN OXTR SPOCK2 NMBR BPNT1 USP38 ZNF804B PITX2 TMEM86B MASTL PADI1 C2orf92 LMNA ZNF546 STAB2 NES PIP4K2C RNF168 HAVCR2
ZYG11B PHAF1 MIA2 SPATC1 SIX1 VENTX FKBP6 POU5F1 MXD3 MPHOSPH6 NAGPA STAM2 NOTCH1 ITFG2 SLC35A5 FANCG KIAA2012 ZNF248 MICAL2 CDC34 WRAP73 LOXL1 BEGAIN EXO1

Decreased expression (76):
SMKR1, AKAP5, ECSIT, TBX6, MATK, TGM2, PPARGC1A, IPO8, RAPSN, KLHL34, PRSS21, VSTM2A, FGF23, TMEM151A, SCN2B, AKR1C2, CXCL1, PLIN4, GLRA3, ABCG5, LRRIQ4, TMEM215, ELAVL4, BNC1, MYPN,
AKR7A3, PRDM6, ZGLP1, C11orf96, PRAP1, SRGAP2, ACSM1, IAPP, IRF4, SP100, GAPDHS, VPS26B, SMC6, PCDHGA6, ZBTB48, ZNHIT6, NKD2, PPP1R9B, CLEC2L, TEN1, DCDC2, LYSMD1, PCP4L1, CCDC170, CCDC60,
GABRQ, TYRO3, AFG2A, METTL24, EIF2B4, SLC22A6, NSMCE2, DAXX, WTAP, PKD1L3, TIMM44, FAM168A, PPM1N, MRPL3, SEPTIN6, INTS12, CCZ1B, ZMYND8, PLPP6, YIF1B, TFAP2E, COL8A1, SGCZ, NEDD1, ANAPC4,
PLOD1
